Organism: Homo sapiens
Source: Enrichr library LINCS L1000 Chem Pert
Set type: genes differentially expressed after treatment with a drug or compound
Resource: https://clue.io/

Up-regulated or higher (113):
- AGXT (alanine--glyoxylate aminotransferase)
- EDA (ectodysplasin A)
- BFSP2 (beaded filament structural protein 2)
- SMC1A (structural maintenance of chromosomes 1A)
- CORO1A (coronin 1A)
- MAGEB2 (MAGE family member B2)
- P2RY13 (purinergic receptor P2Y13)
- APOE (apolipoprotein E)
- CBLL1 (Cbl proto-oncogene like 1)
- COL1A1 (collagen type I alpha 1 chain)
- CLEC16A (C-type lectin domain containing 16A)
- REG1CP (regenerating family member 1 gamma, pseudogene)
- ITGB3 (integrin subunit beta 3)
- CLN3 (CLN3 lysosomal/endosomal transmembrane protein, battenin)
- RNF34 (ring finger protein 34)
- DAP (death associated protein)
- ARHGAP15 (Rho GTPase activating protein 15)
- APPBP2 (amyloid beta precursor protein binding protein 2)
- AKAP9 (A-kinase anchoring protein 9)
- ATP9B (ATPase phospholipid transporting 9B)
- FOXC2 (forkhead box C2)
- KLHL21 (kelch like family member 21)
- INVS (inversin)
- BNC2 (basonuclin zinc finger protein 2)
- SIKE1 (suppressor of IKBKE 1)
- CANT1 (calcium activated nucleotidase 1)
- ERC2 (ELKS/RAB6-interacting/CAST family member 2)
- DICER1 (dicer 1, ribonuclease III)
- ATRX (ATRX chromatin remodeler)
- BABAM2 (BRISC and BRCA1 A complex member 2)
- PKIG (cAMP-dependent protein kinase inhibitor gamma)
- NR0B1 (nuclear receptor subfamily 0 group B member 1)
- STX1A (syntaxin 1A)
- BLCAP (BLCAP apoptosis inducing factor)
- PLXNA1 (plexin A1)
- DTL (denticleless E3 ubiquitin protein ligase adapter)
- CEP97 (centrosomal protein 97)
- IGHM (immunoglobulin heavy constant mu)
- CCR3 (C-C motif chemokine receptor 3)
- ABCA1 (ATP binding cassette subfamily A member 1)
- AMT (aminomethyltransferase)
- HHEX (hematopoietically expressed homeobox)
- FBXL6 (F-box and leucine rich repeat protein 6)
- PKP3 (plakophilin 3)
- C11orf71 (chromosome 11 open reading frame 71)
- MOG (myelin oligodendrocyte glycoprotein)
- SLC3A2 (solute carrier family 3 member 2)
- AQP8 (aquaporin 8)
- BAZ2A (bromodomain adjacent to zinc finger domain 2A)
- NOTCH1 (notch receptor 1)
- MBNL1 (muscleblind like splicing regulator 1)
- LYRM1 (LYR motif containing 1)
- NREP (neuronal regeneration related protein)
- HIGD1B (HIG1 hypoxia inducible domain family member 1B)
- ZC3H7B (zinc finger CCCH-type containing 7B)
- ALDOB (aldolase, fructose-bisphosphate B)
- DCLK1 (doublecortin like kinase 1)
- LOXL1 (lysyl oxidase like 1)
- C2orf68 (chromosome 2 open reading frame 68)
- TMEM258 (transmembrane protein 258)
- ATP5MJ (ATP synthase membrane subunit j)
- EPOR (erythropoietin receptor)
- MELK (maternal embryonic leucine zipper kinase)
- ZNF586 (zinc finger protein 586)
- BSPRY (B-box and SPRY domain containing)
- CASP10 (caspase 10)
- CAPN10 (calpain 10)
- PHGDH (phosphoglycerate dehydrogenase)
- NARS1 (asparaginyl-tRNA synthetase 1)
- LAP3 (leucine aminopeptidase 3)
- PRCP (prolylcarboxypeptidase)
- HSP90B1 (heat shock protein 90 beta family member 1)
- NR0B2 (nuclear receptor subfamily 0 group B member 2)
- NPY (neuropeptide Y)
- KANSL1L (KAT8 regulatory NSL complex subunit 1 like)
- AASS (aminoadipate-semialdehyde synthase)
- CALD1 (caldesmon 1)
- IGSF9B (immunoglobulin superfamily member 9B)
- TLCD3A (TLC domain containing 3A)
- ARID1A (AT-rich interaction domain 1A)
- C5 (complement C5)
- FN1 (fibronectin 1)
- CAPRIN1 (cell cycle associated protein 1)
- GULP1 (GULP PTB domain containing engulfment adaptor 1)
- BICD2 (BICD cargo adaptor 2)
- DYNC1LI2 (dynein cytoplasmic 1 light intermediate chain 2)
- PPP2R5B (protein phosphatase 2 regulatory subunit B'beta)
- BLK (BLK proto-oncogene, Src family tyrosine kinase)
- DYNLL1 (dynein light chain LC8-type 1)
- CCDC59 (coiled-coil domain containing 59)
- AZI2 (5-azacytidine induced 2)
- CRY2 (cryptochrome circadian regulator 2)
- MYLK (myosin light chain kinase)
- ABCB4 (ATP binding cassette subfamily B member 4)
- ATN1 (atrophin 1)
- IFNA2 (interferon alpha 2)
- BOP1 (BOP1 ribosomal biogenesis factor)
- AKAP8L (A-kinase anchoring protein 8 like)
- EP300 (EP300 lysine acetyltransferase)
- CD93 (CD93 molecule)
- CDHR1 (cadherin related family member 1)
- CD7 (CD7 molecule)
- PLPBP (pyridoxal phosphate binding protein)
- SLC30A10 (solute carrier family 30 member 10)
- RPL18 (ribosomal protein L18)
- ERGIC3 (ERGIC and golgi 3)
- AMZ2 (archaelysin family metallopeptidase 2)
- ABI2 (abl interactor 2)
- SYNGR3 (synaptogyrin 3)
- HSPH1 (heat shock protein family H (Hsp110) member 1)
- ERLIN1 (ER lipid raft associated 1)
- PTK2B (protein tyrosine kinase 2 beta)
- SOX11 (SRY-box transcription factor 11)

Down-regulated or lower (62):
- ADM (adrenomedullin)
- AKR1C1 (aldo-keto reductase family 1 member C1)
- ALDH9A1 (aldehyde dehydrogenase 9 family member A1)
- ALDOA (aldolase, fructose-bisphosphate A)
- ANAPC5 (anaphase promoting complex subunit 5)
- ANKRD34C (ankyrin repeat domain 34C)
- ARF1 (ARF GTPase 1)
- ASAP2 (ArfGAP with SH3 domain, ankyrin repeat and PH domain 2)
- ASS1 (argininosuccinate synthase 1)
- ATP6V0A4 (ATPase H+ transporting V0 subunit a4)
- BAIAP3 (BAI1 associated protein 3)
- BEX4 (brain expressed X-linked 4)
- CA5B (carbonic anhydrase 5B)
- CCNC (cyclin C)
- CCPG1 (cell cycle progression 1)
- CFLAR (CASP8 and FADD like apoptosis regulator)
- CHML (CHM like Rab escort protein)
- CHN2 (chimerin 2)
- CIB2 (calcium and integrin binding family member 2)
- CLEC1B (C-type lectin domain family 1 member B)
- CLINT1 (clathrin interactor 1)
- COPB2 (coat protein complex I subunit beta 2)
- CTTN (cortactin)
- DDX6 (DEAD-box helicase 6)
- DPP6 (dipeptidyl peptidase like 6)
- EDA (ectodysplasin A)
- EXOSC4 (exosome component 4)
- FOLR1 (folate receptor alpha)
- FTCD (formimidoyltransferase cyclodeaminase)
- GABRE (gamma-aminobutyric acid type A receptor subunit epsilon)
- GABRQ (gamma-aminobutyric acid type A receptor subunit theta)
- GAD1 (glutamate decarboxylase 1)
- GH1 (growth hormone 1)
- GPD2 (glycerol-3-phosphate dehydrogenase 2)
- GRM2 (glutamate metabotropic receptor 2)
- H3C12 (H3 clustered histone 12)
- HS3ST1 (heparan sulfate-glucosamine 3-sulfotransferase 1)
- HTR3A (5-hydroxytryptamine receptor 3A)
- IDH3A (isocitrate dehydrogenase (NAD(+)) 3 catalytic subunit alpha)
- JADE2 (jade family PHD finger 2)
- KAZALD1 (Kazal type serine peptidase inhibitor domain 1)
- KLK13 (kallikrein related peptidase 13)
- LAMB4 (laminin subunit beta 4)
- LINC00652 (long independently transcribed non-coding RNA 652)
- LPGAT1 (lysophosphatidylglycerol acyltransferase 1)
- MAGI1 (membrane associated guanylate kinase, WW and PDZ domain containing 1)
- MRPL19 (mitochondrial ribosomal protein L19)
- NRAS (NRAS proto-oncogene, GTPase)
- P2RY14 (purinergic receptor P2Y14)
- P2RY2 (purinergic receptor P2Y2)
- PHKA1 (phosphorylase kinase regulatory subunit alpha 1)
- PPP1CA (protein phosphatase 1 catalytic subunit alpha)
- PSMG1 (proteasome assembly chaperone 1)
- PTPRJ (protein tyrosine phosphatase receptor type J)
- RBCK1 (RANBP2-type and C3HC4-type zinc finger containing 1)
- RBM6 (RNA binding motif protein 6)
- RXYLT1 (ribitol xylosyltransferase 1)
- SESN1 (sestrin 1)
- SMNDC1 (survival motor neuron domain containing 1)
- TIMM9 (translocase of inner mitochondrial membrane 9)
- TMT1A (thiol methyltransferase 1A)
- URI1 (URI1 prefoldin like chaperone)

Gene set: CPC006 VCAP 6H-elesclomol-10.0
